Organism: Homo sapiens
Source: Harmonizome dataset Tahoe Therapeutics Tahoe 100M Perturbation Atlas
Set type: drug perturbation
Association: gene-drug perturbation associations by differential expression of gene following drug perturbation
Measurement: gene expression by RNA-seq

Increased expression (100):
STC1 CXCL8 CEMIP HDAC9 NAV2 HIVEP2 SOD2 KCNMA1 FHIT SMAD3 EML5 AGBL1 PALM2AKAP2 SP100 MAGI2 FNIP1 VPS13C FAT1 PARP14 EEF2 OGT HMGA2 LRMDA ITPR1 OSBPL8
MMP12 RALY PPP1R15A TMEM132D TRIO VEGFA GLS2 FAM20C SPOCK1 FMNL2 SPTBN1 AGPAT5 EXT1 COLEC10 NFATC2 GFPT2 LYST PLSCR1 ARRDC3 ABL2 MYOF RND3 GBE1 ANKRD10 CD109
HSPA8 IFI44L ZBTB38 CAMK2D CCBE1 USP9X MYO9A MED13L ZC3H12C KIAA1217 EIF2AK2 MMAB IL6ST KPNA4 HERC4 SLC39A14 NAMPT ASAP1 CCDC138 RYBP ANXA5 NRIP1 ABTB2 DTX3L PARD3
DOCK5 CAMTA1 SFPQ MCTP1 IGF2BP2 LHFPL2 PHF3 ZSWIM6 PGM3 PABPC1 ZNF638 SLC39A11 SPTAN1 B2M AHR ANK2 TDRD7 GPHN TRPM7 PCBP3 SPSB1 KYNU RB1CC1 ATP2B1 CRIM1

Decreased expression (100):
- FN1 (fibronectin 1)
- VIM (vimentin)
- TIMP3 (TIMP metallopeptidase inhibitor 3)
- COL1A2 (collagen type I alpha 2 chain)
- SPARC (secreted protein acidic and cysteine rich)
- COL1A1 (collagen type I alpha 1 chain)
- PSD3 (pleckstrin and Sec7 domain containing 3)
- TMSB10 (thymosin beta 10)
- GAPDH (glyceraldehyde-3-phosphate dehydrogenase)
- NDRG1 (N-myc downstream regulated 1)
- FTL (ferritin light chain)
- HSPA5 (heat shock protein family A (Hsp70) member 5)
- FRMD4A (FERM domain containing 4A)
- POTEF (POTE ankyrin domain family member F)
- HLA-B (major histocompatibility complex, class I, B)
- TPM1 (tropomyosin 1)
- PTMA (prothymosin alpha)
- SERPINE1 (serpin family E member 1)
- MT2A (metallothionein 2A)
- COL6A1 (collagen type VI alpha 1 chain)
- PGK1 (phosphoglycerate kinase 1)
- HSP90B1 (heat shock protein 90 beta family member 1)
- ZEB1 (zinc finger E-box binding homeobox 1)
- P4HA2 (prolyl 4-hydroxylase subunit alpha 2)
- COL5A1 (collagen type V alpha 1 chain)
- PKM (pyruvate kinase M1/2)
- PDIA3 (protein disulfide isomerase family A member 3)
- TPM4 (tropomyosin 4)
- TGFBI (transforming growth factor beta induced)
- RRBP1 (ribosome binding protein 1)
- TMEM178B (transmembrane protein 178B)
- PDE4D (phosphodiesterase 4D)
- ZMYND8 (zinc finger MYND-type containing 8)
- GNAS (GNAS complex locus)
- IGFBP3 (insulin like growth factor binding protein 3)
- SETD5 (SET domain containing 5)
- PTPN14 (protein tyrosine phosphatase non-receptor type 14)
- MEF2A (myocyte enhancer factor 2A)
- TIMP1 (TIMP metallopeptidase inhibitor 1)
- IFI6 (interferon alpha inducible protein 6)
- CALD1 (caldesmon 1)
- SCD (stearoyl-CoA desaturase)
- MAML3 (mastermind like transcriptional coactivator 3)
- ENO1 (enolase 1)
- MARCKS (myristoylated alanine rich protein kinase C substrate)
- IGFBP5 (insulin like growth factor binding protein 5)
- TNNC1 (troponin C1, slow skeletal and cardiac type)
- P4HB (prolyl 4-hydroxylase subunit beta)
- COL6A2 (collagen type VI alpha 2 chain)
- CALR (calreticulin)
- CENPF (centromere protein F)
- EGR1 (early growth response 1)
- AKAP12 (A-kinase anchoring protein 12)
- S100A6 (S100 calcium binding protein A6)
- ITGB1 (integrin subunit beta 1)
- RTN4 (reticulon 4)
- HLA-A (major histocompatibility complex, class I, A)
- VCAN (versican)
- IQCJ-SCHIP1 (IQCJ-SCHIP1 readthrough)
- NRP1 (neuropilin 1)
- CAPZB (capping actin protein of muscle Z-line subunit beta)
- MAP1B (microtubule associated protein 1B)
- GARS1 (glycyl-tRNA synthetase 1)
- ADAMTS6 (ADAM metallopeptidase with thrombospondin type 1 motif 6)
- FBN1 (fibrillin 1)
- RPL35A (ribosomal protein L35a)
- ACTG1 (actin gamma 1)
- UBR5 (ubiquitin protein ligase E3 component n-recognin 5)
- MKI67 (marker of proliferation Ki-67)
- NAV1 (neuron navigator 1)
- ZFP36L1 (ZFP36 like 1 zinc finger CCCH-type)
- LGALS1 (galectin 1)
- ARPC2 (actin related protein 2/3 complex subunit 2)
- DLG1 (discs large MAGUK scaffold protein 1)
- PFN1 (profilin 1)
- HLA-C (major histocompatibility complex, class I, C)
- SLIT2 (slit guidance ligand 2)
- TMEM158 (transmembrane protein 158)
- PLOD1 (procollagen-lysine,2-oxoglutarate 5-dioxygenase 1)
- ENO2 (enolase 2)
- NPAS2 (neuronal PAS domain protein 2)
- RPS21 (ribosomal protein S21)
- SERPINE2 (serpin family E member 2)
- PPIB (peptidylprolyl isomerase B)
- F3 (coagulation factor III, tissue factor)
- IFITM3 (interferon induced transmembrane protein 3)
- ITGA11 (integrin subunit alpha 11)
- CD63 (CD63 molecule)
- ZBTB20 (zinc finger and BTB domain containing 20)
- GNPDA1 (glucosamine-6-phosphate deaminase 1)
- LRRFIP1 (LRR binding FLII interacting protein 1)
- LMNA (lamin A/C)
- S100A9 (S100 calcium binding protein A9)
- PLEKHA5 (pleckstrin homology domain containing A5)
- FKBP1A (FKBP prolyl isomerase 1A)
- RBPJ (recombination signal binding protein for immunoglobulin kappa J region)
- PDIA6 (protein disulfide isomerase family A member 6)
- WSB1 (WD repeat and SOCS box containing 1)
- CAP1 (cyclase associated actin cytoskeleton regulatory protein 1)
- LMAN1 (lectin, mannose binding 1)

Set: 4EGI-1_RPMI-7951
4EGI-1 perturbation in RPMI-7951 cell line (Tahoe Therapeutics)
